Organism: Homo sapiens
Source: CM4AI KOLF21J CRISPRi Gene Perturbation Atlas, Harmonizome

Up-regulated genes (214):
ACOT12, ADGRF5, ADGRG1, AJM1, ANGPTL8, ANKRD62, APOA2, APOH, ARL13A, ASB5, ATG101, ATP2C2, BAZ2B, BEST3, BIN2, BIRC7, C5orf34, CAVIN2, CCDC167, CCDC61, CD200R1, CD300LF, CD80, CDCA3, CEBPZOS,
CERKL, CFAP68, CFAP97D1, CHD8, CHRFAM7A, CHRNA1, CHST11, CILK1, CIROP, CLDN9, CLEC1B, CLIC5, CLRN1, COLEC10, COPG1, COPZ2, COX4I2, CPA4, CRB1, CRYGB, CSNK2A3, CXorf58, CYBB, CYP3A43, DDC,
DLK2, DNAI7, DNAJA3, DNAJC22, DOCK11, DOK7, DRGX, DSG1, DUSP13B, DYNLRB2, EDN1, EXOC3L4, F11, FAM9B, FCRL4, FMO2, FOXD4L5, FPR1, G6PC1, GALC, GALR2, GK3, GNGT2, GOLGA6L2, GOLGA6L24,
GOLGA8R, GPR22, GRIA2, GUCY1A1, H2BC3, HES5, HNF1A, HTR2B, IL1R1, IL22RA1, IL5, INSRR, KCNC2, KCNJ1, KCNK15, KIAA1586, KIF1C, KRT86, LAIR1, LCE3A, LGALS2, LMOD3, LOXL4, LRRC63, LSMEM1,
MAPRE3, MARK1, MAS1, MLC1, MMP10, MS4A18, MS4A4E, MSANTD1, MYMK, MYO9A, MYOC, NACA2, NANOGNB, NCF1, NCR3LG1, NID2, NXPE1, OC90, OR13A1, OR2G6, OR5B2, OR5H2, OTOP2, PADI1, PAPOLB,
PCDHAC2, PCNX3, PDE1B, PECAM1, PIGZ, PLIN1, PLVAP, PNOC, POPDC2, PPAT, PRR35, PSG4, PSMC5, PTGS1, PTP4A1, RAB19, RAG2, RAX, RBM20, RBM28, RBPMS2, RETNLB, RHAG, RNASE11, RNASE3,
RNF175, RNF212B, RNF25, RNF39, RPS19, RPS8, RSAD2, RUFY4, SAMD11, SCPPPQ1, SDR42E2, SELENOK, SELP, SEMA3B, SERTM2, SH2D4B, SLC23A3, SLC26A4, SLC35G5, SLC36A2, SLC43A3, SLC6A17, SMARCC2, SNTN, SPINK9,
SRXN1, SYTL2, SYVN1, TAS2R30, TAS2R31, TBC1D28, TBC1D3I, TBX15, TBX20, TEKT2, TEX52, TEX53, TGM2, TIMCC, TM4SF20, TMEM270, TMEM89, TPPP2, TPTE, TSHZ1, TTC33, TUBA3D, TXNDC8, U2SURP, UBXN10,
ULBP1, VAV1, WDPCP, WDR64, WFDC1, WFDC8, XPNPEP2, YBX3, ZBTB32, ZC3H11B, ZNF419, ZNF560, ZNF593OS, ZP2

Silenced gene: C17orf49
